LIVF001-017
Homo sapiens, Harmonizome dataset LINCS L1000 CMAP Chemical Perturbation Consensus Signatures

Set type: small molecule perturbation
Association: gene-small molecule associations by differential expression of gene following small molecule perturbation
Measurement: gene expression by L1000 assay

Increased expression (298):
CXCR4, DYRK3, MEF2C, AMDHD2, CCL2, DXO, DPH5, BPHL, SDF2L1, CASP7, GNG7, TNFRSF14, HAAO, RAB17, ETV1, TSLIG3A, NUDCD3, MYLK, VIPR2, PTPRCAP, ARF4, EIF3I, GRHPR, FICD, POLR3D,
CREB3, PDIA6, PYCR1, SEC13, CCL18, KIF17, C1orf105, SESN1, PDIA5, UBE2NL, FAM50B, RAB3IL1, CUEDC2, SSR2, CH25H, APTX, MAGEC2, EDF1, NUCB2, GMPPA, KLHL1, MMACHC, WDCP, HNRNPC, GDI2,
GOLGA3, NR4A2, AKIP1, FKBPL, LRRC8E, GFER, MANF, IGBP1, PRAMEF12, FAM50A, FARS2, FXR1, CRY2, EIPR1, IKZF5, SEC31A, MYF5, NACA4P, HDLBP, GRB14, KCNA4, FMO2, KAT6B, GPR37, MLX,
EEF1D, VIPR1, PNPO, NEURL1, CNNM2, PPFIA2, ICAM3, COMMD9, NR1I3, FAM114A1, HSD17B8, AARSD1, GOSR2, ECI2, NOL4, HSPA4L, HEMK1, PPP1R11, CMKLR1, MAN1A2, BORCS8, IL13RA1, SASH3, CD180, NNMT,
IRX4, CCT8, AKR1A1, YRDC, TEX13A, CCL8, H2AP, RFC1, SLC25A14, PLA2G7, AIP, FANCE, MARCO, SMARCA2, YME1L1, HARS1, HYOU1, PCLO, FAF1, EIF2AK3, MAGEC1, TOM1L1, RPL14, COPA, RPL15,
CCL11, TTLL7, CCDC40, MPV17, TPM2, MEF2D, HTR5A, CDK2AP2, CCL13, CLPB, CUTA, EDEM1, PSMB10, ZC2HC1C, HSP90B1, MAP7D3, PABPC3, HAX1, SERP1, SIX3, UFSP2, TFDP3, SLF2, CSNK2B, CCT7,
NUPR1, MYH11, TRIM27, GFPT1, NDST4, KIF16B, CMPK1, CYB561D2, RNF167, BLNK, LRPAP1, RPS25, LRIF1, GYPC, CNPPD1, GOLGA2, RHBG, USO1, SIM2, SLC5A7, PPM1G, KCNC3, CHRNG, SIK1, OR7E24,
CRTAP, UBIAD1, MALT1, EXOSC7, EIF2B3, DNAI1, HGF, LMX1B, NDUFAF3, CDK5R2, NAGK, SLC67A1-AS, MOGS, VPREB1, CRELD1, DRD1, TFAP2C, EIF2B2, OPRK1, PDLIM3, TMEM268, ULBP1, GBX2, EEF1A2, EEF2,
CHRNB2, ARMC9, FTO, PHF7, PIN1P1, CD79B, ZNF639, PEX16, SRPRB, FBXW7, KLHL2, PER3, P3H4, TMEM214, HERPUD1, SSR4, SORBS2, TUBB2A, TMEM39A, GARS1, SYNM, RPL35A, IL19, TOX4, NAA10,
GAGE1, ART1, SHMT2, TNNT2, LAMA2, UFC1, ANKS1A, BRD2, SIGLEC8, DAXX, MTARC2, SRP54, EFCAB6, ALG3, LRBA, ALPI, GH2, KCTD7, SORBS3, VASH2, POU2AF1, SLC17A9, TRIM38, MATCAP2, HSD11B1,
PPAN, MZB1, NPRL2, NT5DC2, GDF15, FAAH, TMEM45A, HNRNPF, FMO4, WLS, COPG1, TUBA4B, DNAJB9, NONO, EIF4A3, LILRB5, DRC8, PRRG1, CALCOCO2, ZNF248, IMPDH2, CD79A, MYBPH, ARL3, ATR,
POLL, VCP, ARPC1B, UBE2J1, PER2, IL16, ADH1B, CD19, BIRC7, ARPC3, DNAJC3, IRF4, PLEKHS1, DDX1, ASCL1, EIF4A1, RAB3A, XYLB, WIPI1, YARS1, CLTA, ZNF160, HSPA5

Decreased expression (234):
HACD3, ITGAE, IARS2, RAB4A, ID4, RASA1, NEO1, SOCS2, BACE2, HMGCS1, TENM1, TGFA, UQCRFS1, PFKL, ITGA7, H1-0, PKP1, CSTA, TIPARP, PLEKHM2, EPS8, SLC37A4, VSNL1, APOBEC3A, PLA2R1,
CHST2, PGAP4, ZNF185, TSPAN2, ADGRE1, NIPBL, CHST7, IL3, TBCE, GPX2, CTNNBIP1, ANKRD34C, FBXO22, GIPC2, TNFRSF1A, ZNF682, SELENOW, RUBCNL, INTS14, UBA2, SNCA, PDK2, KLHL3, MINDY1, DERA,
AGPAT4, SPEN, TMC7, H2AJ, ZNF273, COG2, PARP11, CYP27B1, PTPRG, WDR70, APBB1, COX6B1, GTF3C3, PRR14, PPWD1, METTL22, STRN3, PRSS23, LRP8, KIR2DS4, RASA4, ASIC2, PARP6, TRIP4, TAL1,
GPR22, PVT1, HK1, PRMT2, LSM5, CASP5, RALGAPB, STEEP1, WT1-AS, DPP6, ADGRE5, TMEM35A, GCLC, SNX1, EPB41L5, SQLE, MRE11, POF1B, TCAF1, SALL1, SPINT2, TNFSF9, SLC39A2, CROCCP2, VAV1,
MPZL2, AOC1, DLD, ACSS3, DPP8, PSKH1, CYP1A1, PARD6B, ZSCAN18, NOX1, HOXD13, ACOX2, ZNF154, STXBP6, OBI1, SLC20A2, NCAPD2, SNRPD2, CFTR, POLR2I, ACSL6, VIL1, H2AC8, POLR3C, MUC3A,
MAMLD1, SLC27A3, NUP155, AMT, MSH2, ZNF257, TG, BCL11B, PPP1R12B, ARAP3, RBMS1, FXYD3, CNIH4, AOPEP, PGAP3, PEX14, DNAJB6, MAGI2, DSG2, SPANXD, IL37, LGALS3, HDAC3, GPATCH1, RAB5IF,
ANXA1, ERBB2, RXRA, PSMD7, EXOC6B, CASP8, KRT13, COX6C, IL17A, ARIH1, COG5, ECI1, LRCH1, EML4, ELMO3, TMEM147, MAN2A2, TCF7L2, IL12B, ANXA9, GGPS1, RIN3, USP3, FGFBP1, GTF2H2B,
TAS2R14, NQO1, KLRD1, CLMN, ADIPOR2, NPTN, CHD1L, PPP1R17, S100A14, CCNJ, MECP2, ZNF223, GCA, NFE2L2, KYNU, ZFR, PDE9A, GPR87, MYO3A, S100A6, PDLIM4, SSH1, SPRED2, TFE3, ERCC1,
HMGB1, AGL, COL9A1, S100A13, ZFYVE21, MATN3, MARK2, CLPX, LSS, GAS6, PHLDB1, ZNF34, GLCE, TUBA1A, E2F2, LRP4, PTPN7, GSTM3, SYNGR1, PSMD1, CCND2, ELOB, PHKA2, CTNNB1, TXNIP,
KDM3B, NFE2L3, DTYMK, GDF11, DGAT1, GALNT12, PGAP1, RPS6KA3, RAB15
